MAD2L2
Homo sapiens, Harmonizome dataset CM4AI KOLF21J CRISPRi Gene Perturbation Atlas

MAD2 mitotic arrest deficient-like 2 (yeast). The protein encoded by this gene is a component of the mitotic spindle assembly checkpoint that prevents the onset of anaphase until all chromosomes are properly aligned at the metaphase plate. The encoded protein, which is similar to MAD2L1, is capable of interacting with ADAM9, ADAM15, REV1, and REV3 proteins. [provided by RefSeq, Jul 2008] (NCBI Entrez Gene Database, 10459)

Set type: gene perturbation
Association: gene-gene perturbation associations by differential expression of gene A following perturbation of gene B
Measurement: gene expression by RNA-seq

Increased expression (228):
CFHR5, TM4SF20, CCNB3, TBX15, MYBPC3, OR10A6, SLC25A45, APLN, SKOR2, KCNJ1, DSG3, OR2B6, CAPNS2, GJA3, SRMS, DNAJC5G, SCGN, SLC26A1, ROBO4, OR52A5, TRIM15, PDYN, TNNI2, SULT1A4, SLC30A4,
MUSK, FABP12, SOWAHB, SPDYE11, COPZ2, S100A2, RFX6, KRT77, TSHZ1, UBE2NL, EVPL, CPB1, SLC28A3, SSTR3, HCRTR2, ANKRD34A, PTGFR, CXCL1, SFTPB, B3GALT2, TDRD9, MGARP, OR2AJ1, SPAG6, SRL,
COXFA4L2, ADGRG3, BNC1, SPRR2A, OR6C68, SLC2A2, SLC2A7, ABCC11, ASB4, MIOX, ARL14EPL, SOHLH1, H1-6, FAM240C, NHERF4, C8orf90, H3C13, SPAAR, TMEM225B, TEX13C, ODAPH, VXN, LOC112694756, CNGA3, ROPN1,
GPR83, HAPLN2, SCRT2, ZIC4, NR1I3, SLC22A25, MAGEB1, PCDHA1, PTTG2, HHEX, CYP26C1, TLR7, ESR1, FRK, TAS1R1, TARM1, IL1R2, ALG10B, SAA4, BARX2, GSC, EXOC3L4, C1QL2, NRN1, APOC4,
CSTA, HLA-DQA2, CLDN34, GRIN1, PRR35, RSAD2, PCDHGB4, CABP7, CTXN3, ABCB1, NGB, IL9R, CLEC7A, ERMN, AMN, APOD, UTS2R, COL6A5, SLC22A24, ALDH3B1, FAM209A, CDH19, CPA2, SLC6A12, HKDC1,
NIPAL4, ODF1, FAM177B, ADAM7, C22orf42, WFDC6, EVPLL, BRDT, CHI3L2, HHATL, PRSS50, DEFB134, GGN, KCNA7, KCNA2, NANOGNB, NYX, PADI6, TGM4, BPIFC, VPREB3, DBH, NLRP14, LMX1A, SMCO1,
FAM81B, NR2F1, WFDC11, CASQ1, CD33, NELL1, TEX35, TRPM1, LAMP3, PGR, NR5A1, NUTM2D, SHOX, MAGED4B, GFRAL, PIK3R6, TCAP, CDH22, SERPINC1, PTPN7, SEMA4F, C1orf202, MAGEA4, SQOR, XKRX,
H2BC13, ZNF446, FMO3, CASS4, NR4A2, MOGAT3, LRRIQ3, CNPPD1, EDARADD, SMIM13, C2CD4D, PLLP, NGF, CDKN3, DPM1, EXT2, HSPA1B, TOP3B, NCKAP1, DMTF1, ZCCHC3, HPSE2, UCHL5, CCDC3, FOXL2NB,
FAM120A, IRS4, PPP3R1, GANAB, KMO, CD22, PANO1, HECW1, FANCG, GRIA3, TAF1C, LMO1, ATP13A2, GBX2, ZDHHC6, SMAD6, HSPA8, UBE2A, CENPH, DTX1, SLC71A2, POLI, MXD3, TESMIN, COL21A1,
GLUL, PARVB, SIX5

Decreased expression (100):
SIX1, NPY, TMEM196, SERPIND1, TICAM1, FER1L6, FADS6, AZIN2, CPO, PTK6, HSPB6, IL23A, PDE1B, CHRNB2, OXT, OR2A1, TAS2R31, SYCP1, OR10A2, RNF112, FBP1, RSPH10B, PTPN22, FLACC1, RBM24,
GDPD3, SMIM38, SLC16A8, NSG2, TEX29, CLEC4C, CD164L2, GCDH, GNAI3, RCAN1, MLX, PUS10, LIF, GPR34, WDR72, STX2, LRRC28, TAOK1, ZNF707, UFL1, RAPGEF3, FOXL2, FAM194C, PAXBP1, LEFTY2,
BEX1, INPP5J, SPN, POU2F3, ITFG1, HCN3, PTAR1, PLSCR4, YJEFN3, KCTD12, YPEL1, PPCDC, COL5A3, NFIL3, PHC1, ADPRH, PXYLP1, GNB4, RNF167, SRSF4, PSTPIP2, CRB2, COL12A1, BHLHA15, SDHAF3,
KPNA5, NHSL2, CASD1, L3MBTL4, KANSL1, CAPN6, HIGD1C, NIPAL1, ARL14EP, XKR5, NOA1, TMEM107, CCT6A, LDLRAP1, TRAPPC12, SNX1, PAPOLA, SLC15A2, RIOK2, PRPF18, SNX30, RBM14, MFAP3, RNF135, KLC3
